CPC017 HT29 6H-cyclosporine-10.0
Homo sapiens, Enrichr library LINCS L1000 Chem Pert

Set type: genes differentially expressed after treatment with a drug or compound
Resource: https://clue.io/

Up-regulated or higher (146):
NAXD EPN2 SPPL2B HLA-B CPS1-IT1 EZH1 BTBD2 MAIP1 GLP2R PRKAG2 SSTR3 C1QA ASRGL1 GDI2 PLXNA1 GRID2 COPZ2 FERRY3 AKR1C2 VWA7 RPL18 TCERG1 HSD17B11 C1QB CEP83
HNRNPAB CRY2 C11orf71 NOS3 DNMT3L SH3BP5 ARID5A MPIG6B FBXW10B UTP14A SMC1A RIMS2 CARMIL1 PODXL YJU2 SLC22A1 CDH3 RRP8 BCR HNF4G DR1 NOP14-AS1 ADH5 POLR3F CDHR1
HCRTR2 SORBS3 TPM1 CPS1 FOXF1 GRM4 CTBP1 CPD EP400 UBQLN2 HOMER2 DNAH9 CCDC144A ATP6V0E2 PLS1 DRD2 POLE2 SLC29A1 COQ8B AK2 PRKAR1B SSBP2 REG1CP PLCE1 FAM168B
SQLE CD40 ADCY2 CLEC7A HPRT1 CRTC3 NQO2 ACTN2 APOE DDIT4 ERLIN1 NFIB RFX1 JUN SLC27A3 ADAM10 ANP32A H4C4 NALF1 SRPK3 AP2S1 ERC2 GCFC2 BAHCC1 PLXDC1
FAM153A FAM149B1 MNAT1 CIB2 DCAF10 CPA4 POLD4 FBN1 DYNLT1 CCR9 FBXL6 TRIM13 ATP11A CACNG4 C5 CNTN1 SOD2 EXOSC8 HDAC1 EDEM3 CBLL1 SLC30A10 STX1A ADRA2A FGG
FSCN1 KLHDC2 CA12 TAF7L CEP76 ACSF2 CPED1 CYP2J2 SLC38A6 ARHGAP28 REX1BD DNAJC15 BATF CCL25 SLC38A7 RNASEH2A AKR1B1 DSG2 NOTCH1 DPM2 SNCA

Down-regulated or lower (33):
CASP3, DCAF6, KLF3-AS1, ADAP1, VIPAS39, PMP22, BABAM2, PRDM4, ADRA1A, PSMD10, AGPAT1, SKIC2, BCKDHB, NPAS2, GNAS, PLCB3, KCND3, GPRASP3, ZSCAN2, PRPF18, PNLIPRP2, HUS1, RARB, TOX4, CCL22,
CCL5, IGSF3, LHCGR, TAF6, DCAF11, PMPCA, PDGFRA, FKBP1A
